Riluzole hydrochloride_BT-474
Homo sapiens, Harmonizome dataset Tahoe Therapeutics Tahoe 100M Perturbation Atlas

Riluzole hydrochloride perturbation in BT-474 cell line (Tahoe Therapeutics)

Set type: drug perturbation
Association: gene-drug perturbation associations by differential expression of gene following drug perturbation
Measurement: gene expression by RNA-seq

Increased expression (100):
CEP250 RPL23 KRT8 EEF2 VEGFA MLLT6 MYH9 LOC112694756 FTH1 ITGA3 SRCIN1 HNRNPA2B1 CEMIP PLEC SET KRT18 SRRM2 ASPH RPL19 ST3GAL1 HRNR PSMD3 MLPH RPL3 NONO
HSPA8 CDK12 SMYD3 HNRNPA1 PNN NFKBIZ ACIN1 LIMCH1 RPL35A LUC7L3 ADARB1 MPRIP HLA-C TMSB4X MMP24OS ERBB2 NCOR2 KMT2D FGB PPP1R9B DSPP DUSP16 LDHA YBX3 DBN1
PRRC2A SON DOCK5 FAM219A SPTAN1 PLK2 SMG5 RPL37 HLA-B SEPTIN9 SF1 RPL35 B2M ADAR CALCOCO2 EPAS1 CALM1 IFI6 ARGLU1 MINK1 EEF1G VAV3 MAP4K4 ARHGEF10 HNRNPUL1
HUWE1 BCL3 GOLGA3 ZHX2 HIVEP2 NTN4 PRKAR1A NIBAN2 BRD2 NFE2L1 STIP1 LRATD2 BHLHE40 SUPT6H SERINC3 CNOT12 KRT7 ACTN1 MIDEAS EIF4H ATP2B1 PRRC2C DUSP4 LPCAT1 YBX1

Decreased expression (100):
- ZMYND8 (zinc finger MYND-type containing 8)
- HMGCS1 (3-hydroxy-3-methylglutaryl-CoA synthase 1)
- GAPDH (glyceraldehyde-3-phosphate dehydrogenase)
- VMP1 (vacuole membrane protein 1)
- FBXL20 (F-box and leucine rich repeat protein 20)
- ACACA (acetyl-CoA carboxylase alpha)
- SCD (stearoyl-CoA desaturase)
- HSPA5 (heat shock protein family A (Hsp70) member 5)
- ACSS2 (acyl-CoA synthetase short chain family member 2)
- HSP90AA1 (heat shock protein 90 alpha family class A member 1)
- TMEM123 (transmembrane protein 123)
- PTMA (prothymosin alpha)
- ITCH (itchy E3 ubiquitin protein ligase)
- CATSPERB (catsper channel auxiliary subunit beta)
- IGFBP5 (insulin like growth factor binding protein 5)
- TRPC4AP (transient receptor potential cation channel subfamily C member 4 associated protein)
- YWHAB (tyrosine 3-monooxygenase/tryptophan 5-monooxygenase activation protein beta)
- NAMPT (nicotinamide phosphoribosyltransferase)
- DNAH14 (dynein axonemal heavy chain 14)
- ARID4B (AT-rich interaction domain 4B)
- DTNA (dystrobrevin alpha)
- SHANK2 (SH3 and multiple ankyrin repeat domains 2)
- GRB7 (growth factor receptor bound protein 7)
- PBX1 (PBX homeobox 1)
- KMT2C (lysine methyltransferase 2C)
- UBC (ubiquitin C)
- INPP4B (inositol polyphosphate-4-phosphatase type II B)
- CCND1 (cyclin D1)
- VCL (vinculin)
- KMT2E (lysine methyltransferase 2E (inactive))
- CCNI (cyclin I)
- PABPC1 (poly(A) binding protein cytoplasmic 1)
- GNAS (GNAS complex locus)
- KDM5B (lysine demethylase 5B)
- DENND1A (DENN domain containing 1A)
- STAU1 (staufen double-stranded RNA binding protein 1)
- NF1 (neurofibromin 1)
- ARL6IP1 (ARL6 interacting reticulophagy regulator 1)
- ELOVL5 (ELOVL fatty acid elongase 5)
- MSMO1 (methylsterol monooxygenase 1)
- SERPINA3 (serpin family A member 3)
- SBF2 (SET binding factor 2)
- NUCKS1 (nuclear casein kinase and cyclin dependent kinase substrate 1)
- HIF1A (hypoxia inducible factor 1 subunit alpha)
- MCL1 (MCL1 apoptosis regulator, BCL2 family member)
- LDLR (low density lipoprotein receptor)
- PRR11 (proline rich 11)
- ZFP36L1 (ZFP36 like 1 zinc finger CCCH-type)
- WASF2 (WASP family member 2)
- PTPRK (protein tyrosine phosphatase receptor type K)
- PDLIM5 (PDZ and LIM domain 5)
- ACSL3 (acyl-CoA synthetase long chain family member 3)
- PDIA3 (protein disulfide isomerase family A member 3)
- RARRES1 (retinoic acid receptor responder 1)
- DHRSX (dehydrogenase/reductase X-linked)
- SHROOM3 (shroom family member 3)
- JMJD1C (jumonji domain containing 1C)
- ATP8B1 (ATPase phospholipid transporting 8B1)
- RTN3 (reticulon 3)
- MKLN1 (muskelin 1)
- TRPS1 (transcriptional repressor GATA binding 1)
- PARD3 (par-3 family cell polarity regulator)
- NAALADL2 (N-acetylated alpha-linked acidic dipeptidase like 2)
- AHNAK (AHNAK nucleoprotein)
- TBL1XR1 (TBL1X/Y related 1)
- TCN1 (transcobalamin 1)
- ANKHD1 (ankyrin repeat and KH domain containing 1)
- SEPTIN11 (septin 11)
- ZFAND3 (zinc finger AN1-type containing 3)
- EGLN3 (egl-9 family hypoxia inducible factor 3)
- MSI2 (musashi RNA binding protein 2)
- NEBL (nebulette)
- P4HB (prolyl 4-hydroxylase subunit beta)
- BRWD1 (bromodomain and WD repeat domain containing 1)
- ZNF292 (zinc finger protein 292)
- CTNNA1 (catenin alpha 1)
- FDPS (farnesyl diphosphate synthase)
- CBFA2T2 (CBFA2/RUNX1 partner transcriptional co-repressor 2)
- CYP51A1 (cytochrome P450 family 51 subfamily A member 1)
- GMDS (GDP-mannose 4,6-dehydratase)
- IPO7 (importin 7)
- ZBTB20 (zinc finger and BTB domain containing 20)
- RAB7A (RAB7A, member RAS oncogene family)
- CANX (calnexin)
- GRB10 (growth factor receptor bound protein 10)
- ZNF217 (zinc finger protein 217)
- MDK (midkine)
- HSPD1 (heat shock protein family D (Hsp60) member 1)
- DYNLRB1 (dynein light chain roadblock-type 1)
- TMEM41B (transmembrane protein 41B)
- S100A9 (S100 calcium binding protein A9)
- CHCHD2 (coiled-coil-helix-coiled-coil-helix domain containing 2)
- CSE1L (chromosome segregation 1 like)
- HMGB1 (high mobility group box 1)
- USP53 (ubiquitin specific peptidase 53)
- ZSWIM6 (zinc finger SWIM-type containing 6)
- RABGEF1 (RAB guanine nucleotide exchange factor 1)
- PIK3C2A (phosphatidylinositol-4-phosphate 3-kinase catalytic subunit type 2 alpha)
- OLA1 (Obg like ATPase 1)
- PATJ (PATJ crumbs cell polarity complex component)
